Saquinavir_NCI-H460
Homo sapiens, Harmonizome dataset Tahoe Therapeutics Tahoe 100M Perturbation Atlas

Saquinavir perturbation in NCI-H460 cell line (Tahoe Therapeutics)

Set type: drug perturbation
Association: gene-drug perturbation associations by differential expression of gene following drug perturbation
Measurement: gene expression by RNA-seq

Increased expression (100):
- PSD3 (pleckstrin and Sec7 domain containing 3)
- PITPNC1 (phosphatidylinositol transfer protein cytoplasmic 1)
- PABPC1 (poly(A) binding protein cytoplasmic 1)
- PRKN (parkin RBR E3 ubiquitin protein ligase)
- CD55 (CD55 molecule (Cromer blood group))
- VIM (vimentin)
- GAPDH (glyceraldehyde-3-phosphate dehydrogenase)
- KYNU (kynureninase)
- RPLP0 (ribosomal protein lateral stalk subunit P0)
- MT2A (metallothionein 2A)
- MAML3 (mastermind like transcriptional coactivator 3)
- GPRC5A (G protein-coupled receptor class C group 5 member A)
- TPT1 (tumor protein, translationally-controlled 1)
- CDH11 (cadherin 11)
- DOCK4 (dedicator of cytokinesis 4)
- EFNA5 (ephrin A5)
- GRAMD1B (GRAM domain containing 1B)
- PDE10A (phosphodiesterase 10A)
- NEK7 (NIMA related kinase 7)
- RPS12 (ribosomal protein S12)
- MCL1 (MCL1 apoptosis regulator, BCL2 family member)
- SRGAP1 (SLIT-ROBO Rho GTPase activating protein 1)
- RPS8 (ribosomal protein S8)
- MFF (mitochondrial fission factor)
- ADAMTS6 (ADAM metallopeptidase with thrombospondin type 1 motif 6)
- IMMP2L (inner mitochondrial membrane peptidase subunit 2)
- PYGL (glycogen phosphorylase L)
- ASPH (aspartate beta-hydroxylase)
- IFIT3 (interferon induced protein with tetratricopeptide repeats 3)
- CALM1 (calmodulin 1)
- PLCB1 (phospholipase C beta 1)
- RPS24 (ribosomal protein S24)
- TGFBR1 (transforming growth factor beta receptor 1)
- TOP2A (DNA topoisomerase II alpha)
- JMJD1C (jumonji domain containing 1C)
- BCAS3 (BCAS3 microtubule associated cell migration factor)
- DOCK5 (dedicator of cytokinesis 5)
- MBD5 (methyl-CpG binding domain protein 5)
- RPS3 (ribosomal protein S3)
- ADARB2 (adenosine deaminase RNA specific B2 (inactive))
- RNF19A (ring finger protein 19A, RBR E3 ubiquitin protein ligase)
- PM20D1 (peptidase M20 domain containing 1)
- CD109 (CD109 molecule)
- RAB3B (RAB3B, member RAS oncogene family)
- ANTXR1 (ANTXR cell adhesion molecule 1)
- CARD16 (caspase recruitment domain family member 16)
- TEAD1 (TEA domain transcription factor 1)
- SLC25A5 (solute carrier family 25 member 5)
- LDHA (lactate dehydrogenase A)
- EXOC6B (exocyst complex component 6B)
- ARB2A (ARB2 cotranscriptional regulator A)
- ARL15 (ARF like GTPase 15)
- CXCL8 (C-X-C motif chemokine ligand 8)
- DST (dystonin)
- EXT1 (exostosin glycosyltransferase 1)
- RACK1 (receptor for activated C kinase 1)
- PLCB4 (phospholipase C beta 4)
- OSMR (oncostatin M receptor)
- STC1 (stanniocalcin 1)
- COL4A5 (collagen type IV alpha 5 chain)
- ARL6IP1 (ARL6 interacting reticulophagy regulator 1)
- RPL39 (ribosomal protein L39)
- ATXN1 (ataxin 1)
- MBNL1 (muscleblind like splicing regulator 1)
- TRIP12 (thyroid hormone receptor interactor 12)
- SLC7A11 (solute carrier family 7 member 11)
- S100A6 (S100 calcium binding protein A6)
- RAD51B (RAD51 paralog B)
- CCDC6 (coiled-coil domain containing 6)
- SLC2A13 (solute carrier family 2 member 13)
- UBC (ubiquitin C)
- KIAA0825 (KIAA0825)
- EXOC4 (exocyst complex component 4)
- SMOC1 (SPARC related modular calcium binding 1)
- SMAD2 (SMAD family member 2)
- ZSWIM6 (zinc finger SWIM-type containing 6)
- PTPN14 (protein tyrosine phosphatase non-receptor type 14)
- FBXL17 (F-box and leucine rich repeat protein 17)
- EIF1 (eukaryotic translation initiation factor 1)
- SLC38A2 (solute carrier family 38 member 2)
- ANXA1 (annexin A1)
- SFPQ (splicing factor proline and glutamine rich)
- USP34 (ubiquitin specific peptidase 34)
- HDAC4 (histone deacetylase 4)
- TBC1D5 (TBC1 domain family member 5)
- NT5C2 (5'-nucleotidase, cytosolic II)
- RPS16 (ribosomal protein S16)
- NALF1 (NALCN channel auxiliary factor 1)
- SOX9 (SRY-box transcription factor 9)
- ENAH (ENAH actin regulator)
- LPP (LIM domain containing preferred translocation partner in lipoma)
- FNDC3A (fibronectin type III domain containing 3A)
- PERP (p53 apoptosis effector related to PMP22)
- ZEB1 (zinc finger E-box binding homeobox 1)
- PTPRM (protein tyrosine phosphatase receptor type M)
- ARIH1 (ariadne RBR E3 ubiquitin protein ligase 1)
- SDCCAG8 (SHH signaling and ciliogenesis regulator SDCCAG8)
- LSAMP (limbic system associated membrane protein)
- ELL2 (elongation factor for RNA polymerase II 2)
- PTBP3 (polypyrimidine tract binding protein 3)

Decreased expression (100):
FN1 HSP90B1 HSPA5 PTMA IGFBP3 SCD COL5A2 TMSB10 RPS6 LIMCH1 PDIA3 CANX MYOF HNRNPU HNRNPA2B1 SPTBN1 GOLGA4 MATR3 TENT5A P4HB SLC39A8 RPL34 PDE3A RPL36 NCOR2
EIF3A CAMTA1 FTH1 HLA-B GARS1 RPLP2 NBEAL1 TENM3 NAMPT RPS19 RBMS3 DGKD RPL38 STC2 CTBP2 PAG1 RPL23 PDIA6 SBF2 RPLP1 PDIA4 RPL14 RPL35 NIPA1 HYOU1
GNAS SOX4 P3H2 ENO2 PCBP3 NEDD1 ANKRD11 EIF5B RSL1D1 LMAN1 LAMB1 UBAP2L SEPTIN10 EEF1G ZC3H12C COPA WARS1 AKR1C1 SMAP1 NPM1 TPR VEGFA LAMA5 TBXT NRCAM
IARS1 TKT ZC3H11A BNIP3 LRPPRC HLA-A RICTOR PDE1C TAF15 P4HA1 CTSL BLTP2 SEMA3D OGA YEATS2 SHANK2 SREBF2 ERO1A USP37 DDX3Y MMAB DNER MPZL1 MYH9 CHD3
